Set: BRD-K82971429_-666_A375_6.0_h_10.0_um
Species: Homo sapiens
Database: Harmonizome dataset LINCS L1000 CMAP Signatures of Differentially Expressed Genes for Small Molecules
Set type: small molecule perturbation
Association: gene-small molecule associations by differential expression of gene following small molecule perturbation
Measurement: gene expression by L1000 assay

Increased expression (11):
CA12, AKR1B10, XBP1, IGFBP4, PDGFA, TMEM45A, MYLK, FCGBP, HMOX1, DDIT4, IGFBP5

Decreased expression (5):
ACSL1, ALDH1A2, EPHA3, HES1, SPARC
